Gene list: CPC006 NCIH2073 6H-tg101348-11.1
Species: Homo sapiens
Database: Enrichr library LINCS L1000 Chem Pert
Set type: genes differentially expressed after treatment with a drug or compound
Resource: https://clue.io/

Up-regulated or higher (76):
BAZ2A, DENR, RETREG2, HNF4A, CGA, XK, DCAF11, KCNJ12, GNAI2, LSM14A, ATP6V1E1, PRKCI, IMPG1, EIF4G3, BMP3, PPP2R5B, NR0B2, HMOX2, ADAP1, CCND2, CRAT, NRXN2, HBS1L, AP1S1, ATP6V0A1,
QTRT2, MAPKBP1, CAPN10, MEIS3P1, DRD1, ASB8, GP9, FOSL2, PPP1CA, GRM8, LOC644450, NCR3, GOLGA1, FZD9, FRZB, AP1S2, NR0B1, ODR4, PATJ, MAP2K2, ATXN2L, DAZAP2, AICDA, BCL7C, DAPK1,
EI24, NEU2, MTMR7, C2CD5, NOX1, CLEC4A, ASPA, RAB3GAP2, NAXD, NRF1, CCKBR, BTF3P11, DLD, NBR1, GPC1, MT1G, CGREF1, PROM1, ANXA2P2, TCP11L1, POU3F2, CBLL1, IGHM, NOTCH1, ALOX5AP,
P4HA2

Down-regulated or lower (98):
AAK1, ABCA2, AKR1B1, AMIGO2, AMMECR1, ANK1, ANXA11, AP2S1, ARF4, ARHGAP25, ASIC2, ATXN7L1, AURKA, B3GALT1, C11orf71, CCL5, CD63, CDKN1C, CEACAM5, CENPC, CEP135, CHL1, CHMP1B, CNDP2, CNPY2,
COPZ2, CRB1, CRYGB, DLGAP1, DNAH9, DRAM1, DYNC2LI1, EHMT1, EML3, ERC2, ETV5, FKBP4, FN1, GABRR2, GAPDH, GJA5, GNPDA1, GYPA, HFE, HLA-DMA, HNRNPH2, IFNA2, ITGB3BP, LAMA3, LINC00574,
LPGAT1, MELK, MTCL1, MYBL2, NPC1, NRG1, PLP1, PLS3, PLSCR2, PLSCR4, PLXDC1, PLXNA1, PLXNB1, PODXL, POLR3F, POP4, POP5, RFPL2, RFX1, RFX5, RIMS2, RNASEH2A, RPA3, SCAF4, SERPINB3,
SH3BP5, SIKE1, SKIC2, SLC22A1, SLC29A1, SLC30A10, SLC35E2A, SLC38A6, SLC38A7, SLF2, SNAPC3, SOD2, SPINK2, SPPL2B, SRC, SRGN, SRPK3, SSTR3, ST7, TCERG1, TSPAN4, UTP25, XBP1
